# NOX1

Organism: Homo sapiens
Source: Harmonizome dataset LINCS L1000 CMAP CRISPR Knockout Consensus Signatures
Set type: gene perturbation
Association: gene-gene associations by differential expression of gene A following perturbation of gene B
Measurement: gene expression by L1000 assay

NADPH oxidase 1. This gene encodes a member of the NADPH oxidase family of enzymes responsible for the catalytic one-electron transfer of oxygen to generate superoxide or hydrogen peroxide. Alternatively spliced transcript variants encoding multiple isoforms have been observed for this gene. [provided by RefSeq, Nov 2012] (NCBI Entrez Gene Database, 27035)

Increased expression (249):
XIC, WT1, PDGFC, NFKBIE, SORL1, BST2, PTGIS, PTGS2, KRT18, CCNA2, CCN2, COL11A1, EPCAM, CXCL10, FLRT3, C7, CFI, CRIP1, COMP, TSPAN7, HLA-DMA, CXCL9, TYMS, ALDH1A3, MN1,
GLS, MYRF, FLNB, SMARCA1, PAK1, CD200, GATA6, MMP2, AMOTL2, TMSB15A, SMC1A, TRIM22, ATP9A, COQ8A, ERAP2, YTHDF1, DMTF1, DPYSL3, BICD1, CEL, KLHL23, BTG3, IL1R1, SLC39A14, KRT8,
TNS3, CALD1, CTSA, SIRT3, FAM111A, DAPK1, ADGRL2, ZNF217, AEBP1, IFRD2, ACAA1, TPP1, SLC16A5, F2RL1, TNFSF4, CD69, IQGAP2, HERC5, IRF1, GZMK, LAPTM4B, MATN2, PHACTR2, PER3, PRSS8,
OLFML3, SLC35F2, C21orf91, AMIGO2, SERTAD2, CXCL11, FILIP1L, SRPX, NR1D2, EGR1, ABAT, IKZF1, QPRT, LAMB1, SLC20A1, CTSV, ENC1, PBX3, TOX, SYCP2, DIAPH1, PNN, LGR4, RCAN2, CTSK,
LTBP2, ACTA2, LGALS3BP, SMAD6, PEG10, ZFPM2, ZBED2, UBE2C, DPP4, TGFB1, COL4A3, SERPINB8, KLK10, UCKL1, GOLM1, JUP, CPT1A, FBN1, SULF1, ABCC3, KLK11, TAF1D, VPS13A, NINL, ELF4,
TAF4, GBP1, ATP10A, KMT2A, CBS, ADAR, ARID4A, GZMA, FZD5, DIDO1, ZNF83, VCAM1, CCNF, MFAP5, ANPEP, STON1, PIEZO2, SLC38A1, ZNF512B, HSPG2, NECTIN3, NXN, CDC42EP3, PCNA, SLC2A10,
HOXD3, MACF1, MPRIP, MYH10, HLA-DPA1, RSF1, VPS72, ECM1, ID1, OGN, DUSP2, ID2, DNAJA3, POGLUT2, HEPH, ANXA3, MYO1D, CRNKL1, ESYT1, SNRPB, GAB2, SUSD5, JADE3, ALG8, LRRC15,
PDLIM5, NNMT, STAT1, ISG15, ESRP2, LAMA5, MYO5C, COL10A1, COLEC12, MYOF, SS18L1, MAP4K5, PYGL, CDR2L, FHL1, CDC42BPA, PWP2, GOLGA8A, CCL19, FYCO1, MDN1, SOX17, LOX, CLIC5, ITGA4,
EPS8L1, AKAP12, CAD, PAN2, FRMD4B, PKP4, PFKP, CDC14B, GUSBP3, IGSF3, PCOLCE, TTI1, PLAAT4, DNAJA1, MPDZ, GRAMD2B, ARHGAP29, CXCL13, PLXNB2, PTTG1IP, GPX7, NR2F6, ADCY9, SLIT2, SEC16A,
ARG2, MSLN, BGN, LOC105375355, NEDD9, CYCS, LIPT1, TLE4, GBP2, RALBP1, JAM3, ST6GAL1, COL5A2, TIMP1, GPX3, WWC2, HEATR1, RECK, ABCB4, LIMK2, AFF1, FANCL, ACAA2, SCUBE2

Decreased expression (250):
RPS4Y1, PRR7, S100A8, LTF, GABRP, OLFM4, S100A9, CXCL5, FCGBP, CD9, KRT15, MAOA, MMP7, FABP7, SNAP25, EIF1AY, CSTA, TMEM158, KRT5, F12, KDM5D, ADI1, APOD, CXCL8, CALML3,
DHDDS, HBD, NEBL, NTRK2, CRK, TUBB2A, NDRG2, RBM3, LXN, CYP1B1, TBX2, RUBCNL, SERPINB5, MT1X, SERPINA3, MT3, CA2, ZIC1, KYNU, PF4, KRT14, IKBKE, TCN1, AQP3, KRT6B,
GCLM, TRIM29, JAG1, KRT6A, PIGR, CA12, PDZK1IP1, PDLIM4, ATP2B1, BMP7, WASHC4, KRT13, LY6D, MARCKS, PPBP, EIF5A, CLCA1, LGALS1, LSM5, CD59, MUC2, SPON2, PCDH9, PKP1, SLC4A1,
C1orf54, COPS7A, SPRR3, TACSTD2, PRUNE2, CNTN1, SPINK4, AHSP, LITAF, CLCA4, ABCG2, MMP12, PIP, F3, NAMPT, CMPK1, REG1B, PCSK1, CARMIL1, RNASE2, RARRES1, DDX3Y, IFNGR1, CX3CR1, TP63,
RCBTB2, MCAM, STMN2, TTYH1, KRT17, OGFRL1, TFPI, TNFSF10, SALL1, CHP1, SIX2, SPRR1B, LGI1, HOPX, ALDH1L1, BASP1, FAM107A, DMBT1, TMEM231, DEFA5, HCRT, SNCAIP, DEFA6, PADI2, ACSBG1,
ISG20, IPO13, TSPYL5, ABHD6, UROD, KCNJ2, PTPRO, PIR, DLD, PAMR1, PERP, GPM6A, NMB, LCP1, JCHAIN, EDN3, DRC9, INSM1, G6PD, RSL24D1, EIF2S3, PLPP3, CNR1, LST1, TPPP3,
DGKZ, CHI3L2, PAQR6, RPS17, CETN2, STC1, PSMD6, CXCL14, FGF1, CDHR1, RTN1, OXA1L, ALAS2, KLF5, RELB, NCF4, MAP7, CLDN8, APOC2, TRAF3IP2, GNA13, AGT, MEN1, GALC, NRGN,
S100P, TSPO, DUOX2, PMP22, SPAG6, SLC7A7, REG1A, HP, RGS10, LGALS3, SNCA, PLEKHJ1, SOX10, LYPD3, ATP1A2, POU2AF1, KRT19, NRIP3, RBM34, CALML5, DAD1, SLC17A5, AMMECR1, CHST1, HEY1,
COTL1, CD14, BEX1, PRKAR2B, SERPINB4, CA4, KRT23, LRRN3, PTHLH, EDNRB, SAT1, CD52, NSDHL, RAPGEFL1, EPB42, UCHL1, EHHADH, CD163, AIF1, ITPRID2, FGR, CCNB1IP1, FABP6, POLE3, DEF8,
CYB5A, IGSF1, KRT10, TIMP4, VSNL1, SV2B, MNDA, MYBPC1, CD86, CCL13, TMEM45A, NEFM, CHGB, TREM1, NME5, VIM, DCLK1, KCND3, RSL1D1, DPEP1, SFN, HCK, EFNA5, RGS20, CD40

Link: https://ncbi.nlm.nih.gov/gene/27035
